Organism: Homo sapiens
Source: Harmonizome dataset Tahoe Therapeutics Tahoe 100M Perturbation Atlas
Set type: drug perturbation
Association: gene-drug perturbation associations by differential expression of gene following drug perturbation
Measurement: gene expression by RNA-seq

Increased expression (100):
- HSP90AA1 (heat shock protein 90 alpha family class A member 1)
- AREG (amphiregulin)
- JMJD1C (jumonji domain containing 1C)
- SCD (stearoyl-CoA desaturase)
- VMP1 (vacuole membrane protein 1)
- FTL (ferritin light chain)
- MACF1 (microtubule actin crosslinking factor 1)
- ITGB1 (integrin subunit beta 1)
- ANXA1 (annexin A1)
- SPATS2 (spermatogenesis associated serine rich 2)
- PITPNC1 (phosphatidylinositol transfer protein cytoplasmic 1)
- NEBL (nebulette)
- ERRFI1 (ERBB receptor feedback inhibitor 1)
- YAP1 (Yes1 associated transcriptional regulator)
- ERO1A (endoplasmic reticulum oxidoreductase 1 alpha)
- RPL35A (ribosomal protein L35a)
- FTH1 (ferritin heavy chain 1)
- AGAP1 (ArfGAP with GTPase domain, ankyrin repeat and PH domain 1)
- HSPA9 (heat shock protein family A (Hsp70) member 9)
- SEMA3C (semaphorin 3C)
- RTN4 (reticulon 4)
- RRM2 (ribonucleotide reductase regulatory subunit M2)
- WWOX (WW domain containing oxidoreductase)
- EHBP1 (EH domain binding protein 1)
- AKAP12 (A-kinase anchoring protein 12)
- TPM3 (tropomyosin 3)
- RPS6 (ribosomal protein S6)
- GAPDH (glyceraldehyde-3-phosphate dehydrogenase)
- LRMDA (leucine rich melanocyte differentiation associated)
- EIF4B (eukaryotic translation initiation factor 4B)
- ERC1 (ELKS/RAB6-interacting/CAST family member 1)
- SRRM2 (serine/arginine repetitive matrix 2)
- PRELID2 (PRELI domain containing 2)
- TAF15 (TATA-box binding protein associated factor 15)
- OLR1 (oxidized low density lipoprotein receptor 1)
- KPNB1 (karyopherin subunit beta 1)
- USP34 (ubiquitin specific peptidase 34)
- SESN2 (sestrin 2)
- CUX1 (cut like homeobox 1)
- CDC42BPA (CDC42 binding protein kinase alpha)
- TPI1 (triosephosphate isomerase 1)
- BABAM2 (BRISC and BRCA1 A complex member 2)
- TMEM41B (transmembrane protein 41B)
- NHSL1 (NHS like 1)
- CUBN (cubilin)
- MMP12 (matrix metallopeptidase 12)
- RHOA (ras homolog family member A)
- PRKCE (protein kinase C epsilon)
- CCN2 (cellular communication network factor 2)
- RPS19 (ribosomal protein S19)
- CNRIP1 (cannabinoid receptor interacting protein 1)
- RPLP1 (ribosomal protein lateral stalk subunit P1)
- PCDH9 (protocadherin 9)
- KDM4C (lysine demethylase 4C)
- MAP1LC3B (microtubule associated protein 1 light chain 3 beta)
- TBC1D5 (TBC1 domain family member 5)
- KDM2A (lysine demethylase 2A)
- RERE (arginine-glutamic acid dipeptide repeats)
- ANKRD17 (ankyrin repeat domain 17)
- ANKRD12 (ankyrin repeat domain 12)
- DLGAP1 (DLG associated protein 1)
- RPS8 (ribosomal protein S8)
- HSP90AB1 (heat shock protein 90 alpha family class B member 1)
- MARCHF4 (membrane associated ring-CH-type finger 4)
- USP53 (ubiquitin specific peptidase 53)
- MYO1D (myosin ID)
- ZSWIM6 (zinc finger SWIM-type containing 6)
- KTN1 (kinectin 1)
- DIP2B (DIP2 acetate--CoA ligase B (putative))
- PHF21A (PHD finger protein 21A)
- RPL11 (ribosomal protein L11)
- ANK2 (ankyrin 2)
- YBX3 (Y-box binding protein 3)
- MKI67 (marker of proliferation Ki-67)
- IPO7 (importin 7)
- EZR (ezrin)
- P4HA1 (prolyl 4-hydroxylase subunit alpha 1)
- PDE4B (phosphodiesterase 4B)
- BNIP3L (BCL2 interacting protein 3 like)
- ASAP1 (ArfGAP with SH3 domain, ankyrin repeat and PH domain 1)
- ZNF638 (zinc finger protein 638)
- HSPD1 (heat shock protein family D (Hsp60) member 1)
- GCG (glucagon)
- GABARAPL1 (GABA type A receptor associated protein like 1)
- HELZ (helicase with zinc finger)
- RPS26 (ribosomal protein S26)
- RPS27 (ribosomal protein S27)
- MBD5 (methyl-CpG binding domain protein 5)
- CDH12 (cadherin 12)
- RAB7A (RAB7A, member RAS oncogene family)
- BRD2 (bromodomain containing 2)
- TRA2B (transformer 2 beta homolog)
- CRIM1 (cysteine rich transmembrane BMP regulator 1)
- ANKS1B (ankyrin repeat and sterile alpha motif domain containing 1B)
- FBXL7 (F-box and leucine rich repeat protein 7)
- NR2F1 (nuclear receptor subfamily 2 group F member 1)
- PSMA7 (proteasome 20S subunit alpha 7)
- SYNE2 (spectrin repeat containing nuclear envelope protein 2)
- ARF4 (ARF GTPase 4)
- MAP1B (microtubule associated protein 1B)

Decreased expression (100):
SLC38A2, BIRC3, CELF2, UBC, HNRNPA2B1, SEMA3A, RPS27A, TMSB10, CLDN1, STARD4, ZNF804A, NPM1, ERBB4, AHNAK, ADGRG6, ARL6IP1, PUM2, LRPPRC, TMEM123, BIRC2, ECT2, CDK6, TM4SF1, CXADR, LMO7,
PHLDA1, DLC1, BRWD1, ATP5F1B, HSPA5, TENM3, TEAD1, PCDH7, OXR1, RAD21, SYT1, GASK1B, ZNF217, PCBP2, EIF4A2, RSRC1, PCNP, EGLN1, RPS24, KLF6, ARL5B, EDN1, CENPE, PLK2, ARB2A,
HSPA4, SFPQ, PPP6R3, ARHGAP12, SPDYA, TOP2A, AP3S1, CSE1L, MGAT4C, SMARCC1, PPP2R5E, NCEH1, BLTP2, CLPTM1L, CCNG1, USP15, NRG1, AFG3L2, ZBTB20, NLGN1, TAF1D, WDR43, VCL, NAP1L1, VIM,
ZFP91, MPG, DST, ETNK1, CMIP, KPNA1, ELP4, GNAI1, RAP1B, ACTR2, AHR, SCLT1, NEK7, PPP2CA, ZNF519, HNRNPH1, CCND1, IPMK, ZNF207, MAP3K2, CSGALNACT1, CNOT1, HDAC9, KLHL24, ROBO2

Gene set: Tofacitinib (citrate)_A-427
Tofacitinib (citrate) perturbation in A-427 cell line (Tahoe Therapeutics)
